Human hematopoieticstemcells 36 yearss vs 65 yearss GSE32719 aging:133
Homo sapiens, Enrichr library Aging Perturbations from GEO

Study: GSE32719
Set type: genes differentially expressed between older and younger samples
Resource: http://www.ncbi.nlm.nih.gov/geo/

Up-regulated or higher (266):
ABCC1, ACTL9, ADAM30, AFF3, AGO2, AKAIN1, ALYREF, ANKRD36B, ANPEP, ANXA3, ARPC1A, ASL, ATP1B4, ATP8B4, BAMBI, BBOX1-AS1, BCL6B, BIK, BLZF1, BTF3L4, C10orf95, C1orf226, C1QTNF12, C5AR1, C6orf163,
CAMP, CAPG, CAPNS1, CASD1, CCDC158, CCDC22, CD36, CEACAM8, CEP57L1, CFAP100, CFAP95, CHI3L2, CHL1-AS2, CHST3, COL22A1, CORO1A, CRISP3, CSTA, CXCL8, CYP4F3, CYTH3, DEFA3, DEFA4, DEFB105A, DEFB132,
DNAH12, DNAH5, DNAI3, DNAJB12, DNTTIP2, DYSF, E2F1, EID2B, ELANE, ELMO1, FADS2, FAM193B, FAM47A, FCRL1, FENDRR, FGFR1OP2, FIRRE, FLJ16734, FREM3, FRG1BP, FZD10-AS1, G0S2, G6PD, GAA, GAD2,
GAPDH, GATA4, GCC1, GCSAML, GNA14, GPR171, GPX2, GSTM5, GUSBP4, GZMA, GZMH, H2BC8, HBA1, HBB, HBD, HBM, HCG4, HCK, HEATR9, HECW2, HELQ, HEXIM1, HLA-DQA1, HP, IFI6,
IGHMBP2, IGSF5, ILF3-DT, KCNK17, KLF5, KNG1, KRT222, LEF1-AS1, LINC00355, LINC00487, LINC00921, LINC00944, LINC01215, LIPE-AS1, LMNB2, LOC100128079, LOC100130360, LOC100130642, LOC100134822, LOC100287081, LOC100287621, LOC100287689, LOC100288271, LOC100288656, LOC100505622,
LOC100505797, LOC100506238, LOC100506266, LOC100506418, LOC100506606, LOC100506629, LOC100506926, LOC100507226, LOC100507316, LOC100508544, LOC100510649, LOC101928767, LOC102724508, LOC283861, LOC285957, LOC338620, LOC389831, LOC541472, LOC729658, LOC731852, LTF, LY6E, LY96, LYPD6B, MAL,
MARS2, MECOM, MIPEPP3, MLC1, MMP15, MMP8, MNDA, MROH7, MRPL50, MT-ND2, MT-ND6, MTFP1, NCF1, NCF2, NCF4, NCOA7, NDUFB7, NIT1, NOLC1, NPW, NT5C1B, OAS1, OLFM4, OMG, ORM1,
OSTM1, P2RX5, PATE1, PATE2, PAX8-AS1, PCK2, PCOLCE2, PDILT, PEX6, PGR, PI4KAP1, PIERCE2, PKN3, PLCB4, PLEKHH2, PLTP, POTEKP, PPP2R1B, PRAP1, PSMC3, PTPRG-AS1, PTX3, PYDC1, RAB31, RASEF,
RBFA, RBM43, RNASE3, S100A12, S100A8, S100A9, SALL3, SART1, SDC3, SDF4, SERPINA1, SFTA1P, SGIP1, SIX3-AS1, SLC10A3, SLC16A3, SLC25A4, SLC27A2, SLC36A4, SLC37A4, SLC38A11, SPACA3, SPATA31F1, SPCS2, SPIRE2,
SS18, STAT1, SUSD3, SV2C, SYNC, TBX3, TCN1, TEX26, TGFB1I1, THOP1, TMEM132E, TOGARAM2, TOM1, TRHDE-AS1, TRIM2, TRPM8, TSLIG2, UNC13B, UNC80, USP27X-DT, UTP14A, VAT1L, VAV1, VEGFC, VPS26A,
VSIG1, VWDE, WDR38, WDR46, WDR86, WHR1, WIPI1, XIST, XRCC1, ZBTB46, ZDHHC13, ZNF165, ZNF316, ZNF483, ZNF485, ZNRF3

Down-regulated or lower (334):
ABCA13 ACTR3B AGAP9 AGT AHR ALMS1-IT1 ALPK1 ALS2 ALS2CL AMN1 ANKRD20A5P ANKRD46 APOBEC3F AREG ARL17A ARL5A ATP5PB AUTS2 B4GALT4 BACH2 BICD1 CAVIN2 CBL CC2D2B CCDC152
CCDC191 CCDC93 CDK5RAP2 CEP72 CETN3 CFAP263 CHRNA7 CLCN6 CLTRN CLUH CMIP CNPY2 COG2 COG3 CPEB3 CPLX1 CTSG CYP2B7P CYTH1 DACT1 DBN1 DCAF8 DDIT4 DDX11L2 DDX3Y
DEPDC7 DISC1 DKFZP586B0319 DLK1 DNAJC7 DPEP3 DPY19L2 DYNLT2B EHHADH EIF1AY ENTPD1 ERV3-2 FAM13B FAM223A FAM224B FAM238B FAM24A FAM24B FBXW4P1 FKBP1B FLJ44896 FMC1 FMNL2 FUCA1 GARRE1
GATA3 GCC2 GGTA1P GNG11 GOLGA6L5P GTF2A2 GTF2I H2AC11 HLA-DQB1 HLA-DQB2 HLA-DRB3 HNRNPH2 HOXC6 HPGDS HPRT1 HSD17B6 HSPBAP1 HTR1F ID2 IFT70A KANSL1 KCNJ5-AS1 KCNQ1OT1 KDM5D KHDC1
KHDRBS3 KICS2 KLF8 LHX4-AS1 LINC00482 LINC00526 LINC00622 LINC00654 LINC00881 LINC01424 LINC01551 LMBRD1 LOC100128288 LOC100128868 LOC100130428 LOC100131316 LOC100131541 LOC100131993 LOC100132147 LOC100240735 LOC100272216 LOC100287039 LOC100287628 LOC100287834 LOC100505481
LOC100505574 LOC100505820 LOC100505956 LOC100506446 LOC100506476 LOC100506521 LOC100506819 LOC100506935 LOC100506974 LOC100507376 LOC100507468 LOC100507557 LOC100509550 LOC100510175 LOC100510542 LOC101927204 LOC145694 LOC153682 LOC283335 LOC283588 LOC283683 LOC339803 LOC388820 LOC389765 LOC400464
LOC642852 LOC728819 LOC729218 LOC729680 LOC729839 LOX LPP LPXN LRCH2 LRRC75A LTO1 LUC7L2 MACF1 MAP4K3 MAP7 MASTL MBTD1 MCTP2 MEG8 MELTF-AS1 MESP1 MICU3 MIR101-1 MKNK1 MMEL1
MORF4L2 MPPED2 MRPL30 MRPL53 MSI2 MSS51 MTX2 MYB MYOM2 NAA25 NANOG NAP1L5 NAT1 NBPF11 NDUFA1 NEMP2 NFIB NMNAT3 NR3C1 NSD1 NUDT11 OK/SW-CL.58 OST4 PALM2AKAP2 PAN3-AS1
PCMTD2 PDZD2 PDZRN4 PEAR1 PGAP4 PGBD3 PGBD4 PIP5KL1 PIR PJVK PKIA POP4 PRKACA PRKX PRKY PRODH2 PRR34-AS1 PTAR1 PTPDC1 PTPRD RAB29 RALBP1 RAP1GAP2 RBFADN RBM27
RFX3 RGPD1 RGPD2 RGS1 RPA4 RPL22L1 RPS10 RPS24 RPS26 RPS4Y1 RPS6KA3 RRP15 RYK RYR3 SAFB2 SANBR SCAF4 SDCCAG8 SEC14L1P1 SEC22A SEC61G SERINC5 SERPINB9P1 SEZ6 SHISA2
SLC20A1 SLC25A44 SLC2A10 SLC38A9 SLC7A9 SMIM17 SMOC2 SNORA72 SNORD89 SORL1 SPATA31F2P SPATA7 SRD5A3 SREK1 SRSF3 SSBP3-AS1 ST8SIA1 STAG3L2 STK4 STX18-AS1 STXBP5 SUGT1P1 SUMO4 TARBP1 TBXA2R
TDRD12 TEC TET1 THSD7A TIGAR TMEM128 TMEM181 TMEM87B TMEM98 TMSB15A TNFAIP3 TNIP1 TPGS1 TPTE2P6 TRAPPC10 TRBV27 TRH TRIM6 TRIM73 TRIOBP TTC39B TTTY15 TUFT1 TVP23A TXLNGY
TXNL1 TXNL4A UBLCP1 UNC5A UQCRQ USP9Y UTP14C UTY VAMP7 VANGL2 VIRMA WBP1L ZBED6 ZCCHC18 ZFP2 ZFP57 ZG16B ZNF107 ZNF236 ZNF273 ZNF34 ZNF367 ZNF418 ZNF468 ZNF542P
ZNF585A ZNF594 ZNF599 ZNF652 ZNF680 ZNF827 ZNF836 ZNF880 ZXDA
